# 28d AAA

Organism: Rattus norvegicus
Source: Enrichr library TG GATES 2020
Set type: genes differentially expressed in rat or human cells and tissues after a compound
Resource: https://toxico.nibiohn.go.jp/english/

Genes (85):
- Ahsp (alpha hemoglobin stabilizing protein)
- Akr1c1 (aldo-keto reductase family 1, member C1)
- Aplp1 (amyloid beta precursor like protein 1)
- Apol9a (apolipoprotein L9a)
- Aspa (aspartoacylase)
- Atp5if1 (ATP synthase inhibitory factor subunit 1)
- Ca2 (carbonic anhydrase 2)
- Ca3 (carbonic anhydrase 3)
- Ccnd1 (cyclin D1)
- Cenpw (centromere protein W)
- Cmpk2 (cytidine/uridine monophosphate kinase 2)
- Cnpl
- Cpt1a (carnitine palmitoyltransferase 1A)
- Dab1 (DAB adaptor protein 1)
- Dhx58 (DEXH-box helicase 58)
- Dixdc1 (DIX domain containing 1)
- Dtx4 (deltex E3 ubiquitin ligase 4)
- Elapor1 (endosome-lysosome associated apoptosis and autophagy regulator 1)
- Gnpat (glyceronephosphate O-acyltransferase)
- Gria3 (glutamate ionotropic receptor AMPA type subunit 3)
- Gsn (gelsolin)
- H1f10 (H1.10 linker histone)
- Herc6 (HECT and RLD domain containing E3 ubiquitin protein ligase family member 6)
- Hes6 (hes family bHLH transcription factor 6)
- Id2 (inhibitor of DNA binding 2)
- Ifi27l2a (interferon, alpha-inducible protein 27 like 2A)
- Ifi44 (interferon-induced protein 44)
- Ifitm3 (interferon induced transmembrane protein 3)
- IGHM
- Irf7 (interferon regulatory factor 7)
- Irf9 (interferon regulatory factor 9)
- Isg15 (ISG15 ubiquitin-like modifier)
- Lcn2 (lipocalin 2)
- Lgals3bp (galectin 3 binding protein)
- Lgals9 (galectin 9)
- LOC100366216
- LOC100910558 (uncharacterized LOC100910558)
- LOC100911030
- Lrif1 (ligand dependent nuclear receptor interacting factor 1)
- Mcm4 (minichromosome maintenance complex component 4)
- Mef2c (myocyte enhancer factor 2C)
- Mgam (maltase-glucoamylase)
- Mki67 (marker of proliferation Ki-67)
- Mpeg1 (macrophage expressed 1)
- Msra (methionine sulfoxide reductase A)
- Mt2 (metallothionein 2)
- Mx1 (MX dynamin like GTPase 1)
- Mx2 (MX dynamin like GTPase 2)
- Nlk (nemo like kinase)
- Nox4 (NADPH oxidase 4)
- Oas1a (2'-5' oligoadenylate synthetase 1A)
- Oasl2 (2'-5' oligoadenylate synthetase-like 2)
- Osgin1 (oxidative stress induced growth inhibitor 1)
- Pdk1 (pyruvate dehydrogenase kinase 1)
- Pla1a (phospholipase A1 member A)
- Polg2 (DNA polymerase gamma 2, accessory subunit)
- Ppl (periplakin)
- Ppm1k (protein phosphatase, Mg2+/Mn2+ dependent, 1K)
- Psmb9 (proteasome 20S subunit beta 9)
- Rassf6 (Ras association domain family member 6)
- Rnf213 (ring finger protein 213)
- Rnf8 (ring finger protein 8)
- Rsad2 (radical S-adenosyl methionine domain containing 2)
- RT1-CE5 (RT1 class I, locus CE5)
- RT1-Da (RT1 class II, locus Da)
- RT1-S3 (RT1 class Ib, locus S3)
- Sall1 (spalt-like transcription factor 1)
- Siglecf (sialic acid binding Ig-like lectin F)
- Slc35c2 (solute carrier family 35 member C2)
- Smim1 (small integral membrane protein 1 (Vel blood group))
- Sorl1 (sortilin related receptor 1)
- Spats2l (spermatogenesis associated, serine-rich 2-like)
- Spink1 (serine peptidase inhibitor, Kazal type 1)
- St8sia1 (ST8 alpha-N-acetyl-neuraminide alpha-2,8-sialyltransferase 1)
- Stat1 (signal transducer and activator of transcription 1)
- Tap1 (transporter 1, ATP binding cassette subfamily B member)
- Thoc5 (THO complex subunit 5)
- Tmcc2 (transmembrane and coiled-coil domain family 2)
- Tmem248 (transmembrane protein 248)
- Trib3 (tribbles pseudokinase 3)
- Tspo (translocator protein)
- Uba7 (ubiquitin-like modifier activating enzyme 7)
- Ube2l6 (ubiquitin-conjugating enzyme E2L 6)
- Usp18 (ubiquitin specific peptidase 18)
- Zfp385b (zinc finger protein 385B)
